# Emetine-1 mg/kg in Saline-Rat-Kidney-5d

Organism: Rattus norvegicus
Source: Enrichr library DrugMatrix
Set type: genes differentially expressed in rat or human cells and tissues after a compound
Resource: https://ntp.niehs.nih.gov/drugmatrix/

Up-regulated or higher (301):
Aadat, Acadl, Acox1, Adss2, Ahcy, Akr7a3, Aldh6a1, Ammecr1l, Ankrd37, Arf4, Arfgap3, Atp5mc3, Atp5po, Atp6ap2, Atp6v0b, Atp6v0e2, Atp6v1a, Atp6v1c1, Atrnl1, B3GNT1, Baiap2, Bdh2, C17h6orf62-ps1, C18h18orf32, C1qb,
C1qc, C7h8orf82, Card19, Cavin1, Ccn2, Ccni, Cd63, Cdhr5, Cdv3l1, Cebpd, Cela1, Cfl1, Chpt1, Ciapin1, Cib1, Cipc, Cldn7, Cltc, Cnn2, Col4a1, Comt, Cotl1, Cox18, Cpeb4, Cpt1a,
Crb3, Cryab, Cs, Csrp1, Cstb, Ctsf, Ctss, Cuta, Cux1-ps1, Cxcl10, Cxcl11, Cyp4a8, Dab2ip, Dazap1, Dcn, Defb1, Degs1, Depp1, Dgat2, Dhdds, Dhfr, Diaph1, Dnaja2, Dnajb9, Dnttip2,
Dsp, Dstn, Dync1i2, Dync1li2, Dynll2, Ednrb, Eif2s2, Emc3, Epb41l5, Ephx1, Eps8, Ergic1, Esd, Etf1, Etnk1, Ezr, Fgl2, Fhl1, Fkbp5, Flna, Fmo1, Fmo5, Folr1, G3bp2, G6pc1,
Gabarap, Gbe1, Gc, Gchfr, Gclm, Gda, Gdi2, Gk, Gldc, Glul, Glyatl2, Gnmt, Gnpnat1, Gpm6a, Gspt1, Hadh, Hao2, Hdac6, Herpud1, Hibadh, HIST1H4B, Hk1, Hmgn1, Hspa8, Iars1,
Idh3g, Ifrd1, Igfbp3, Immt, Ipmk, Irak2, Itprid2, Kgd4, Kiaa1191, Klf9, Kmo, Kti12, Lamp1, Lamp2, Laptm4b, Ldha, Ldhal1, Litaf, LOC120102456, LOC690109, Lrrfip1, Lyz2, Maf, Mapk8ip1, Mat2b,
Mdh2, Mfn1, Mgp, Micos10, Mif, Minpp1, Mmp11, Mrpl16, Msrb1, Myh9, Nat8f3, Ndel1, Ndrg1, Ndufa3, Ndufa5, Ndufb11, Ndufb8, Ndufs2, Ndufs7, Nedd4l, Nfe2l2, Ninj1, Nipsnap1, Nit1, Nnt,
Nop58, Nptn, Nr0b2, Optn, Osgin1, Pacc1, Pacsin2, Pah, Palm2akap2, Papss2, Pcbp1, Pccb, Pck1, Per1, Pkp2, Plac8, Plpbp, Pnpla2, Pold4, Ppcs, Ppfia4, Ppp3r1, Prelid1, Prkar1a, Prodh1,
Psat1, Psmd11, Psme4, Ptcd3, Pttg1ip, Pum3, Pxmp4, Rab21, Rab29, Rab5if, Rab6a, Rack1, Rad23b, Rapgef5, Rarres2, Rbbp7, RGD1561181, RGD1563521, RGD1564906, Rhoa, Rhoc, Rin2, Rnasek, Rnps1, Rpl29,
Rps11, Rps5, Rps8, Rraga, Rsl1d1, Sar1b, Scamp4, Sdcbp, Sdhd, Sec23b, Sec31a, Selenop, Serf2, Serp1, Sertad1, Slc25a25, Slc27a2, Slc37a4, Slc38a2, Slc4a4, Smndc1, Snrpb, Snx5, Sod1, Sod2,
Son, Sorbs1, Spsb1, Sptbn1, Srxn1, Stard7, Stmp1, Stradb, Sult1a1, Tagln, Tagln2, Tceal9, Tgoln2, Tln1, Tmbim6, Tmed9, Tmem11, Tmem252, Tnfrsf12a, Tns1, Top1, Tpm2, Tpt1, Trak1, Tsc22d1,
Tsc22d3, Tuba1b, Tubb4b, Tubb5, Txnip, Ubl3, Ubqln1, Ugdh, Ugp2, Upb1, Uqcrh, Usp14, Usp2, Vdac2, Vdac3, Vmp1, Vps72, Wbp2, Wdfy1, Wdr1, Wdr77, Xpo1, Ywhah, Zc3h15-ps3, Zfp354a,
Zwint

Down-regulated or lower (299):
Abcb10, Abhd17c, Acaa1b, Acta2, Acy1, Adi1, Adora3, Adprs, Agxt2, Akr1b1, Alb, Amacr, Ankrd10, Anpep, Anxa5, Apcs, Apoc1, Apoe, Apoo, Arl1, Arpin, Atp1b1, Atp5f1a, Atp5mc1, Atp5pb,
Bcas2, Bckdhb, Bmal1, Bnip3l, Bola3, Bri3, Bsg, Bzw1, C10h5orf15, Calb1, Calm3, Capn15, Ccdc126, Ccdc47, Ces1c, Chd1l, Chmp5, Cisd1, Cln6, Cltrn, Cmbl, Cndp1, Cnpy3, Col18a1, Commd8,
Cops4, Cops9, Copz1, Cox7a2l, Cox7b, Crtap, Crym, Cryz, Ctsl, Cwc27, Cxcl12, Cxxc5, Cycs, Cyp2e1, Dao, Dars1, Dcxr, Decr1, Dock8, Dpp4, Dpp7, Dpys, Dram2, Dusp2, Dusp7,
Echdc1, Echs1, Egf, Egln1, Eif5, Emc10, Epcam, Ermp1, Espn, Ethe1, Exosc4, Faap24, Fads1, Fahd1, Fahd2a, Fam120a, Fbxo9, Fmc1, Fmo3, Fn3k, Fth1, Fundc1, Furin, Fxyd2, G0s2,
Gadd45a, Galnt11, Gatm, Gclc, Get4, Glod5, Gnb1, Gng13, Gpx3, Grn, Gsta2, Gsta3, Gstp1, Gstt3, Gucy1b2, Hacl1, Hexa, Higd2a, Hmga2, Hmgb1, Hp, Hpn, Hrg, Hsd11b2, Hspa5,
Hspe1, Iah1, Ibsp, Id3, Igfbp5, Inhbe, Inmt, Ints14, Ip6k1, Irf2bpl, Irf7, Itm2c, Ivd, Kank1, Katnbl1, Kcna2, Khk, Klk1b3, Pnp, Krt7, Lactb2, Lage3, Ldhb, Lgals3bp, LOC100910973,
LOC103690178, Lrp2, Lsm5, Macrod1, Mal2, Manba, Map4k3, Mecom, Mesd, Mmp2, Mrpl28, Mrps5, Mxd4, Ndufb10, Ndufv2, Nedd8, Nit2, Nlgn2, Npm1, Nptxr, Nrep, Nudt16l1, Nudt4, Odc1, Oplah,
P4hb, Papss1, Parp16, Pbld1, Pdia3, Pecr, Pfdn5, Pgap6, Pgk1, Phpt1, Pitpnb, Pkig, Pklr, Plau, Pld2, Pmpca, Pole4, Popdc2, Ppp1cc, Ppp1r1a, Prdx2, Prlr, Prodh2, Prph, Prss8,
Psmb3, Psmb7, Psmd2, Psmd6, Psph, Ptgds, Ptger3, PTHR1, Pts, Rab11a, Ranbp1, Rap1gap, Rbis, Rbp1, Retsat, RGD1565889, Rhot1, Rida, Rmnd5a, Rnaset2, Rpl10, Rpl12, Rpl23, Rpl32, Rpl39,
Rpl6, Rps15, Rps19, Rps20, Rps6, Rrp7a, RT1-Da, Rtl8a, Samm50, Scn4a, Sec11a, Sec63, Selenof, Sephs2, Septin4, Sert1, Sft2d2, Slc13a2, Slc16a1, Slc22a1, Slc22a2, Slc25a10, Slc25a30, Slc25a4, Slc44a4,
Slc6a18, Slc6a8, Slc7a12, Smad5, Snrnp27, Sostdc1, Sox18, Sparc, Spp2, Srrm2, St3gal6, St6galnac3, Stmn1, Sult1c2a, Dst, Tacr1, Tbca, Tff3, Thada, Thnsl2, Timm8a1, Tln2, Tmed4, Tmem14c, Tmem176a,
Tmem222, Tmem80, Tmlhe, Tmpo, Tmt1a, Tram1, Trim35, Trir, Tspan12, Tspan3, Tst, Uap1l1, Umod, Uso1, Usp5, Vamp2, Vapb, Vps51, Wfdc2, Wls, Xpo7, Xylb, Ypel3, Zfx
